Set: Osilodrostat
Species: Homo sapiens
Database: Harmonizome dataset DeepCoverMOA Drug Mechanisms of Action
Link: https://pubchem.ncbi.nlm.nih.gov/compound/44139752
Set type: drug perturbation
Association: gene-small molecule associations by differential expression of gene following small molecule perturbation
Measurement: protein expression by mass spectrometry

High expression (100):
- TTLL4 (tubulin tyrosine ligase like 4)
- VAV1 (vav guanine nucleotide exchange factor 1)
- PTPN21 (protein tyrosine phosphatase non-receptor type 21)
- ICAM1 (intercellular adhesion molecule 1)
- HGH1 (HGH1 cochaperone)
- VIM (vimentin)
- PLEKHH2 (pleckstrin homology, MyTH4 and FERM domain containing H2)
- CILK1 (ciliogenesis associated kinase 1)
- TIMM8B (translocase of inner mitochondrial membrane 8 homolog B)
- RPS23 (ribosomal protein S23)
- RPL13A (ribosomal protein L13a)
- EVA1C (eva-1 homolog C)
- STMN1 (stathmin 1)
- KPNA5 (karyopherin subunit alpha 5)
- CYP24A1 (cytochrome P450 family 24 subfamily A member 1)
- ABCC9 (ATP binding cassette subfamily C member 9)
- CFAP410 (cilia and flagella associated protein 410)
- MEX3A (mex-3 RNA binding family member A)
- REST (RE1 silencing transcription factor)
- HMGB1 (high mobility group box 1)
- PTMS (parathymosin)
- KATNIP (katanin interacting protein)
- H2AZ1 (H2A.Z variant histone 1)
- ZNF618 (zinc finger protein 618)
- HRAS (HRas proto-oncogene, GTPase)
- IL10RB (interleukin 10 receptor subunit beta)
- SKIL (SKI like proto-oncogene)
- HYCC2 (hyccin PI4KA lipid kinase complex subunit 2)
- RPS7 (ribosomal protein S7)
- CCT8 (chaperonin containing TCP1 subunit 8)
- SINHCAF (SIN3-HDAC complex associated factor)
- CNNM1 (cyclin and CBS domain divalent metal cation transport mediator 1)
- ZNF136 (zinc finger protein 136)
- TMEM237 (transmembrane protein 237)
- GKAP1 (G kinase anchoring protein 1)
- RETREG2 (reticulophagy regulator family member 2)
- DUSP5 (dual specificity phosphatase 5)
- PTRHD1 (peptidyl-tRNA hydrolase domain containing 1)
- CDC26 (cell division cycle 26)
- DES (desmin)
- POLR3K (RNA polymerase III subunit K)
- CES2 (carboxylesterase 2)
- ZNF584 (zinc finger protein 584)
- COX4I1 (cytochrome c oxidase subunit 4I1)
- CDC42EP3 (CDC42 effector protein 3)
- TYSND1 (trypsin like peroxisomal matrix peptidase 1)
- CDK18 (cyclin dependent kinase 18)
- PLEKHG6 (pleckstrin homology and RhoGEF domain containing G6)
- NOVA1 (NOVA alternative splicing regulator 1)
- ATP6V1F (ATPase H+ transporting V1 subunit F)
- IER5L (immediate early response 5 like)
- BICRAL (BICRA like chromatin remodeling complex associated protein)
- ACTN4 (actinin alpha 4)
- ENO1 (enolase 1)
- ANKRD39 (ankyrin repeat domain 39)
- ADIRF (adipogenesis regulatory factor)
- ADAM21 (ADAM metallopeptidase domain 21)
- PIP (prolactin induced protein)
- GAPDH (glyceraldehyde-3-phosphate dehydrogenase)
- HAUS1 (HAUS augmin like complex subunit 1)
- C19orf47 (chromosome 19 open reading frame 47)
- PXYLP1 (2-phosphoxylose phosphatase 1)
- SRRD (SRR1 domain containing)
- PRKCE (protein kinase C epsilon)
- UBR7 (ubiquitin protein ligase E3 component n-recognin 7)
- ADCY10 (adenylate cyclase 10)
- GAS6 (growth arrest specific 6)
- CEP152 (centrosomal protein 152)
- LTAP1 (lipid transport auxiliary protein 1)
- H3-3A (H3.3 histone A)
- RAMAC (RNA guanine-7 methyltransferase activating subunit)
- HSPA8 (heat shock protein family A (Hsp70) member 8)
- FAM161A (FAM161 centrosomal protein A)
- DSTYK (dual serine/threonine and tyrosine protein kinase)
- COA4 (cytochrome c oxidase assembly factor 4 homolog)
- RPS16 (ribosomal protein S16)
- PIP4P2 (phosphatidylinositol-4,5-bisphosphate 4-phosphatase 2)
- RPL14 (ribosomal protein L14)
- WSB1 (WD repeat and SOCS box containing 1)
- MSX1 (msh homeobox 1)
- MRFAP1 (Morf4 family associated protein 1)
- PPP2R5C (protein phosphatase 2 regulatory subunit B'gamma)
- PTMA (prothymosin alpha)
- CNEP1R1 (CTD nuclear envelope phosphatase 1 regulatory subunit 1)
- RPL22L1 (ribosomal protein L22 like 1)
- RAD52 (RAD52 DNA repair protein)
- FKBP1A (FKBP prolyl isomerase 1A)
- CCT2 (chaperonin containing TCP1 subunit 2)
- EIF5A (eukaryotic translation initiation factor 5A)
- DEDD (death effector domain containing)
- COPRS (coordinator of PRMT5 and differentiation stimulator)
- FCHSD2 (FCH and double SH3 domains 2)
- DDX3X (DEAD-box helicase 3 X-linked)
- AKT1S1 (AKT1 substrate 1)
- ITGA3 (integrin subunit alpha 3)
- CCN3 (cellular communication network factor 3)
- HES1 (hes family bHLH transcription factor 1)
- COX5A (cytochrome c oxidase subunit 5A)
- ACTN1 (actinin alpha 1)
- ADAT2 (adenosine deaminase tRNA specific 2)

Low expression (99):
CCDC15, HOXB8, COL5A1, ZNF354B, KIAA0232, FBXL15, NUDT14, XRCC5, HSP90AB4P, B3GALNT1, C2orf76, DALRD3, PARP16, GPN2, ARL6IP6, TMEM160, FGA, DNAH9, CHST3, LYST, STC2, MNT, RGP1, DSCAM, ICOSLG,
KLF10, IFT43, TCOF1, GUCD1, SOX13, POLL, SLC61A1, PDE2A, CALU, TNFRSF10D, RNF130, TCTN2, FAM53C, CCNE1, MSLN, ANXA6, KLHDC8B, ZNF124, PIM3, AKTIP, NPDC1, BAD, PLEK, CCPG1, RFFL,
RNF170, SLC2A13, UBXN8, THUMPD2, TMEM87B, RBM41, PIAS3, PITPNM1, LPIN1, MT-ND5, SIPA1L2, MRPL34, ZNF77, TMEM222, TP53, BHLHE40, ADAP2, MAP2, KLF5, DENND5A, DDX46, FAM241A, EMC10, PECR, KRAS,
RAP1GAP, PKD2, ACSM3, ATG4A, PRF1, TNS1, QTGAL, TM2D3, YBEY, FBXO34, MRPL35, RNF8, FAU, SLC38A9, FZR1, ZSCAN21, DRC4, CDX2, SLC1A4, TMEM9B, BAZ2B, CENPT, BBS4, NKAPD1
